Organism: Homo sapiens
Source: Harmonizome dataset Carcinogenome Chemical Perturbation Carcinogenicity Signatures
Set type: small molecule perturbation
Association: gene-small molecule perturbation associations by differential expression of gene following small molecule perturbation
Measurement: gene expression by L1000 assay

Increased expression (67):
- CXCL2 (C-X-C motif chemokine ligand 2)
- MYLK (myosin light chain kinase)
- PNKP (polynucleotide kinase 3'-phosphatase)
- CTSL (cathepsin L)
- CIAO3 (cytosolic iron-sulfur assembly component 3)
- LCN2 (lipocalin 2)
- RPP38 (ribonuclease P/MRP subunit p38)
- HOXA10 (homeobox A10)
- CBR3 (carbonyl reductase 3)
- ATP11B (ATPase phospholipid transporting 11B (putative))
- KCNK1 (potassium two pore domain channel subfamily K member 1)
- MAP7 (microtubule associated protein 7)
- P4HTM (prolyl 4-hydroxylase, transmembrane)
- INPP4B (inositol polyphosphate-4-phosphatase type II B)
- GPER1 (G protein-coupled estrogen receptor 1)
- XPNPEP1 (X-prolyl aminopeptidase 1)
- SNAP25 (synaptosome associated protein 25)
- SKIC2 (SKI2 subunit of superkiller complex)
- BACE2 (beta-secretase 2)
- CCL2 (C-C motif chemokine ligand 2)
- PSME2 (proteasome activator subunit 2)
- RRS1 (regulator of ribosome synthesis 1)
- JADE2 (jade family PHD finger 2)
- CRYZ (crystallin zeta)
- HOXA10-HOXA9 (HOXA10-HOXA9 readthrough)
- MAST2 (microtubule associated serine/threonine kinase 2)
- PRR15L (proline rich 15 like)
- PARP2 (poly(ADP-ribose) polymerase 2)
- RALB (RAS like proto-oncogene B)
- HSPA1A (heat shock protein family A (Hsp70) member 1A)
- PMM2 (phosphomannomutase 2)
- HLA-DRA (major histocompatibility complex, class II, DR alpha)
- INPP1 (inositol polyphosphate-1-phosphatase)
- SSBP2 (single stranded DNA binding protein 2)
- FASTKD5 (FASTK mitochondrial RNA regulator 5)
- ADAT1 (adenosine deaminase tRNA specific 1)
- MRPL15 (mitochondrial ribosomal protein L15)
- RIBC2 (RIB43A domain with coiled-coils 2)
- TACC3 (transforming acidic coiled-coil containing protein 3)
- DHTKD1 (dehydrogenase E1 and transketolase domain containing 1)
- UBE2A (ubiquitin conjugating enzyme E2 A)
- MVP (major vault protein)
- TXNRD1 (thioredoxin reductase 1)
- RPS6KA1 (ribosomal protein S6 kinase A1)
- TAF9 (TATA-box binding protein associated factor 9)
- MNMIP1 (manchette microtubule inner protein 1)
- EIF2B4 (eukaryotic translation initiation factor 2B subunit delta)
- DDX42 (DEAD-box helicase 42)
- SNED1 (sushi, nidogen and EGF like domains 1)
- CCNF (cyclin F)
- CTNNAL1 (catenin alpha like 1)
- CDK2 (cyclin dependent kinase 2)
- NARS2 (asparaginyl-tRNA synthetase 2, mitochondrial)
- HOXB7 (homeobox B7)
- ABHD10 (abhydrolase domain containing 10, depalmitoylase)
- RWDD1 (RWD domain containing 1)
- VPS35L (VPS35 endosomal protein sorting factor like)
- ATG3 (autophagy related 3)
- SPX (spexin hormone)
- NDUFA9 (NADH:ubiquinone oxidoreductase subunit A9)
- AUH (AU RNA binding methylglutaconyl-CoA hydratase)
- STX18 (syntaxin 18)
- HMOX1 (heme oxygenase 1)
- GJB1 (gap junction protein beta 1)
- CTRC (chymotrypsin C)
- GOLM1 (golgi membrane protein 1)
- NDFIP1 (Nedd4 family interacting protein 1)

Decreased expression (58):
PCNA, NT5DC2, LDHD, THAP11, FGFR4, SLC7A5, TLCD3A, CCDC86, PECR, BNIP3L, CCNB2, CNDP2, DDIT4, ZNF274, BNIP3, PTPRK, ALDOC, ITFG1, SMARCD2, HMGCS1, MAP4K4, HERC6, TCEAL4, KIF14, P4HA2,
CRYAB, HEATR1, NLGN4X, NMRK1, PYCR1, EIF5, GID8, AKAP12, FAM20B, FKBP10, IL10RA, ACLY, QSER1, ATP2B1, VPS33A, METTL2A, DNAJB6, KDM3A, CA3, ACTC1, ENC1, TPM3, CNN2, PIM2, L2HGDH,
ACTA1, KANK1, PEX12, CDC42, TIMP4, PGK1, ASXL2, WWC2

Gene list: CRCGN011_HEPG2_24H:E01
2-amino-3-oxo-3h-phenoxazine-1,9-dicarboxylic acid 19.98 um perturbation at 24 h in HEPG2 (Carcinogenome)
